Organism: Homo sapiens
Source: Harmonizome dataset Carcinogenome Chemical Perturbation Carcinogenicity Signatures
Set type: small molecule perturbation
Association: gene-small molecule perturbation associations by differential expression of gene following small molecule perturbation
Measurement: gene expression by L1000 assay

Increased expression (42):
- PLP2 (proteolipid protein 2)
- CHMP6 (charged multivesicular body protein 6)
- KIFBP (kinesin family binding protein)
- EPN2 (epsin 2)
- RRAGA (Ras related GTP binding A)
- IGHMBP2 (immunoglobulin mu DNA binding protein 2)
- USP6NL (USP6 N-terminal like)
- HACD3 (3-hydroxyacyl-CoA dehydratase 3)
- LHX5 (LIM homeobox 5)
- SLC22A8 (solute carrier family 22 member 8)
- CLDN9 (claudin 9)
- PDLIM1 (PDZ and LIM domain 1)
- ALX4 (ALX homeobox 4)
- EIF5AL1 (eukaryotic translation initiation factor 5A like 1)
- APOBEC3F (apolipoprotein B mRNA editing enzyme catalytic subunit 3F)
- PTCH2 (patched 2)
- NEUROD2 (neuronal differentiation 2)
- PRDM16 (PR/SET domain 16)
- SAMD4B (sterile alpha motif domain containing 4B)
- ADGRL3 (adhesion G protein-coupled receptor L3)
- CPLANE2 (ciliogenesis and planar polarity effector complex subunit 2)
- CAPN10 (calpain 10)
- SHH (sonic hedgehog signaling molecule)
- LCN1 (lipocalin 1)
- PPCDC (phosphopantothenoylcysteine decarboxylase)
- PRDM8 (PR/SET domain 8)
- LHX1 (LIM homeobox 1)
- ADM2 (adrenomedullin 2)
- SSTR5 (somatostatin receptor 5)
- WNT3 (Wnt family member 3)
- GPR20 (G protein-coupled receptor 20)
- CYP2W1 (cytochrome P450 family 2 subfamily W member 1)
- CBX2 (chromobox 2)
- INSL6 (insulin like 6)
- CYP2R1 (cytochrome P450 family 2 subfamily R member 1)
- TMEM223 (transmembrane protein 223)
- LRRC14 (leucine rich repeat containing 14)
- GRIN2D (glutamate ionotropic receptor NMDA type subunit 2D)
- AIRE (autoimmune regulator)
- MYH13 (myosin heavy chain 13)
- TLE6 (TLE family member 6, subcortical maternal complex member)
- FHIT (fragile histidine triad diadenosine triphosphatase)

Decreased expression (16):
- DERA (deoxyribose-phosphate aldolase)
- CCNH (cyclin H)
- YME1L1 (YME1 like 1 ATPase)
- MAPK13 (mitogen-activated protein kinase 13)
- LOC124907782 (dual specificity protein phosphatase 22)
- SRFBP1 (serum response factor binding protein 1)
- S100A8 (S100 calcium binding protein A8)
- ABI1 (abl interactor 1)
- ISOC1 (isochorismatase domain containing 1)
- LDHB (lactate dehydrogenase B)
- ADGRA3 (adhesion G protein-coupled receptor A3)
- LOC112694756 (uncharaterized LOC112694756)
- BCL7B (BAF chromatin remodeling complex subunit BCL7B)
- PLEKHA5 (pleckstrin homology domain containing A5)
- PGLS (6-phosphogluconolactonase)
- SRD5A2 (steroid 5 alpha-reductase 2)

Gene list: CRCGN015_MCF10A_48H:N22
phenylephrine 101.79 um perturbation at 48 h in MCF10A (Carcinogenome)
